Gene list: SOCS2-AS1-ASO_G0246985_10-DEGs
Species: Homo sapiens
Database: Enrichr library FANTOM6 lncRNA KD DEGs
Set type: genes differentially expressed after knockdown, knockout, mutation or overexpression of the named gene
Resource: https://fantom.gsc.riken.jp/6/

Up-regulated or higher (120):
ABCC6P1, ACBD4, ACBD7, ACKR4, ACOX2, ADAMTS5, ANG, ANK1, AQP1, ASPN, ATOSA, B3GNT8, BCOR, BEX4, BORCS7, CCNA1, CCNG2, CD40, CDA, CFH, CHRNB1, COL4A5, COQ8A, CRIP2, CSRP2,
DBNDD2, DIO2, DTWD2, ECEL1P2, EDA2R, EEF1A2, FBXO2, FBXO32, FBXO44, FCHO1, GGT1, GIPC3, GLIS1, GPR162, GPSM3, GSTM2, GSTM3, HECA, HOTAIR, HSBP1L1, IFITM1, INA, INMT, INMT-MINDY4, IRF2BP2,
KCNJ5-AS1, KLHL24, KRT80, LRRC1, LRRC17, LYNX1, LYPD1, MAP3K7CL, MEF2C, MGARP, MUC1, MYRF, NDRG4, NR2C1, OBSCN, OCIAD2, OSGIN1, PAK3, PALM3, PAPOLG, PCDH10, PCDH9, PCSK9, PDCD4, PIK3IP1,
PIP5KL1, PKP3, PLA2G4C, PLPPR4, PPM1N, PROCR, PRSS3, QPCT, RALGDS, RASGRP2, RFTN2, RFX5, RIPK3, RNASE4, ROBO2, RPS6KL1, RTN2, RUNX2, SELENBP1, SEMA6D, SERPING1, SFRP2, SHF, SHOX2, SLC4A3,
SMOX, SNCA, SOX4, SPR, TCEA3, TCEAL1, TGFB2, TLDC2, TMEM26, TMT1A, TNNT1, TNPO2, TRIM6, TRIM6-TRIM34, TUBG2, TXLNB, XPC, YPEL5, ZNF385D, ZNF503

Down-regulated or lower (206):
ACTR3B, ADAMTS12, ADAMTS2, AKAP13, AKT3, ALCAM, ALDH1L2, ALG10, ALG8, APCDD1L, ARID1A, ATXN10, BACE1, BCR, BDH1, BRI3BP, C1orf159, C5, C9orf40, CACNA1A, CALR, CAPN2, CCDC57, CCNY, CDC42BPA,
CDK13, CDK17, CENPX, CEP72, CHAC1, CHSY1, CLDN4, CLMP, CNIH3, CNST, CORO2B, CRYBG1, CTBP2, CTDP1-DT, CTIF, DIS3L, DOP1B, DOT1L, DPH5-DT, DPH6, DPYD, DYNC1LI2, EBF1, EEF1DP1, EP400,
ERBIN, ERO1A, ERP44, EZH1, F3, FAM120A, FAR2, FARP1, FBLN7, FBXW8, FCHSD2, FCRLB, FKBP1C, FLYWCH2, FMN1, FNBP4, GALE, GBF1, GMFB, GPD2, GPHRA, GPHRB, GTF2IRD1, HAPSTR1, HCLS1,
HEG1, HK2, HMGXB3, HNRNPD, HNRNPD-DT, HYCC1, IFI27L1, IFT27, IQSEC2, ITGA1, JCAD, JPT2, KAT7, KCTD10, KDM6A, KRTAP1-5, KRTAP2-3, LMF1, LOC105376156, LOC401312, LOXL1-AS1, LPXN, LRCH1, LRPPRC, LYRM4,
MATN2, MED27, MINDY2, MIPEP, MIR193A, MRGPRF, MTBP, MTHFD1, MTHFD1L, NCALD, NCKAP5L, NEK9, NLGN4Y, NRDE2, NRG1, NSUN6, NTAQ1, NUAK2, NUDT5, OXCT1, P3H2, PARP12, PARVA, PC, PDGFRB,
PDK1, PDSS2, PEMT, PIAS1, PIK3CA, PITPNM3, PLD3, PLXNA2, PMS1, PODXL, PPP1R21, PPP2R3B, PRDM2, PRKAR2A, PRKG1, PRKX, PRR5L, PTGS1, QSOX1, QSOX2, RAB43, RAB8B, RBM17, RFWD3, RMDN3,
RPL39L, RPS6KA2, RWDD1, S1PR2, SAMD4A, SCAMP1, SCARF2, SCRN3, SCUBE3, SDC3, SENP5, SIPA1L3, SLC2A9, SLC35D4, SLC38A10, SMYD3, SOCS2-AS1, SRBD1, SRPX, SSPN, STOML1, STRIP2, STX12, SYNE3, TACC1,
TBC1D1, TBX2-AS1, THADA, THAP10, THEM6, THSD4, TMCO4, TMEM116, TMEM161B, TMEM63A, TMPO-AS1, TNFAIP8, TNPO1, TRNP1, TRPC4AP, TSEN2, UCHL3, UMAD1, URI1, USP20, UST, WDR1, WDR70, WIPF1, ZC3H12B,
ZDHHC14, ZFHX3, ZNF516, ZNF530, ZNF852, ZNF93
